Set: CPC016 MCF7 24H-sb 202190-10.0
Species: Homo sapiens
Database: Enrichr library LINCS L1000 Chem Pert
Set type: genes differentially expressed after treatment with a drug or compound
Resource: https://clue.io/

Up-regulated or higher (38):
- HTR5A (5-hydroxytryptamine receptor 5A)
- LIN7A (lin-7 cell polarity scaffold A)
- PECR (peroxisomal trans-2-enoyl-CoA reductase)
- RPAP1 (RNA polymerase II associated protein 1)
- ID3 (inhibitor of DNA binding 3)
- GRID2 (glutamate ionotropic receptor delta type subunit 2)
- DCAF11 (DDB1 and CUL4 associated factor 11)
- KCND3 (potassium voltage-gated channel subfamily D member 3)
- TBC1D1 (TBC1 domain family member 1)
- YIPF1 (Yip1 domain family member 1)
- METTL4 (methyltransferase 4, N6-adenosine)
- ID4 (inhibitor of DNA binding 4)
- ZRSR2 (zinc finger CCCH-type, RNA binding motif and serine/arginine rich 2)
- BNIP3 (BCL2 interacting protein 3)
- HNRNPH2 (heterogeneous nuclear ribonucleoprotein H2)
- ZNF274 (zinc finger protein 274)
- CALY (calcyon neuron specific vesicular protein)
- ADH5 (alcohol dehydrogenase 5 (class III), chi polypeptide)
- ENDOU (endonuclease, poly(U) specific)
- REEP4 (receptor accessory protein 4)
- ZNRF4 (zinc and ring finger 4)
- DTX2 (deltex E3 ubiquitin ligase 2)
- ZNF148 (zinc finger protein 148)
- LHCGR (luteinizing hormone/choriogonadotropin receptor)
- SLC27A3 (solute carrier family 27 member 3)
- LOC100170939
- PPIE (peptidylprolyl isomerase E)
- NOC2L (NOC2 like nucleolar associated transcriptional repressor)
- CYP2W1 (cytochrome P450 family 2 subfamily W member 1)
- CYBB (cytochrome b-245 beta chain)
- IDUA (alpha-L-iduronidase)
- BIRC3 (baculoviral IAP repeat containing 3)
- CAPG (capping actin protein, gelsolin like)
- DHX38 (DEAH-box helicase 38)
- B9D2 (B9 domain containing 2)
- HNRNPA3 (heterogeneous nuclear ribonucleoprotein A3)
- BRCA2 (BRCA2 DNA repair associated)
- ABI2 (abl interactor 2)

Down-regulated or lower (24):
AP3S2, ANKRD36B, HADHA, PTK2B, SIRT5, DSP, DCTN5, BMP15, DR1, CHD3, GOLGA1, APBB2, CREBBP, ELK4, GPR161, ARAP2, DOCK6, COL8A1, DHRS2, NET1, GPX3, DNAJA2, GTF2E2, RETREG2
